Organism: Homo sapiens
Source: Harmonizome dataset CM4AI KOLF21J CRISPRi Gene Perturbation Atlas
Set type: gene perturbation
Association: gene-gene perturbation associations by differential expression of gene A following perturbation of gene B
Measurement: gene expression by RNA-seq

Increased expression (222):
PHACTR3 NDST4 ELFN2 RGPD4 GOLGA6B CDKN2A STRA8 TEX19 GFI1B ANKRD55 GFAP VTCN1 ASB9 CDH19 SIGLECL1 ARMH2 GAGE10 LMX1A IMPG1 NT5DC4 CLEC12A ZNF503 CHRND GJA10 CSH1
CXorf65 VWA5B2 TSGA10 GFRA4 BLNK NRAP MS4A4E SSTR1 GPR55 FFAR4 LRRC63 PRDM12 LGALS2 MPP4 MAS1 FAM9C STAP1 KRTAP5-2 PODN C1GALT1C1L CLEC5A CD68 UCN3 MT1HL1 SLC30A4
TLX2 LYNX1 ADAMTSL5 GUCY2F ARPP21 KCNE1 FAM81B WASL-DT PNMA8B EIF2S3B OTOS GBP1 NIN ZNF726 ROPN1L PMIS2 ST6GALNAC2 ODAD1 RAB6D LOC124903372 SMIM43 H3C3 TEX13C ELOA2 MATCAP1
CIROP PLAAT2 MYOCOS HTRA4 TCERG1L MYH13 PTP4A1 CD79A GGT5 PCDHA2 ISM2 USH1G NTRK1 ZACN APOBEC4 FAM186A ASB11 TAF9B SLC2A1 DOK2 PAF1 ACE2 OR10AG1 SAA2 CDKN2C
RASL10A ALMS1 FNDC9 LRCOL1 ZNF366 CLEC9A NGB GBA3 CTSS PGR CCNI2 LGALS14 C5AR2 FAM53C POMT2 SHOX2 AQP7 SYNE3 SERPINA5 KISS1 SERINC4 SLC6A17 RNF225 IGF2 KLK6
PTGIR ANKRD63 CTAGE1 UTS2B CTXN2 USP35 FITM1 CHRM4 SLN GPR179 CHRDL2 NLRP8 MAGEC3 CLEC18B SLC17A3 CHRNA1 SLC36A2 DCST1 ACADL ZC2HC1B LRRC24 GALNTL5 PRM1 IL37 IGIP
PCSK4 RHAG SLC51B FOXP3 MEPE PADI1 TAS2R41 LRRN4 PNN FSTL3 NT5DC1 EEIG2 APOBEC3G CXCL5 GBX1 TET3 KPNA7 SPX DEUP1 DHRSX RORB C9orf78 UBE2J1 MOB3B ETAA1
TPCN1 IGF2BP3 IFIT2 MEIOC PDCD2L ATF7 SOWAHD ODF2 MPZL3 PYGO2 RAB6B ACSS3 TYW3 CHRNB2 IZUMO3 EPO P3H1 LHPP SAXO6 NINL ABCB4 TFB2M TSR2 TRA2A GGT1
C1QL1 TOR1AIP1 ERVK3-1 TOR1B PHF8 CRACD EGR1 CNGA4 TMPRSS11E MBD5 ADAMTS18 RASGRF2 NMRK1 COL21A1 GEMIN7 WDR83OS MAPK8 FSTL1 PGK1 SSPN PIAS1 EEF1B2

Decreased expression (108):
GET4, SERPINE1, MGAT4A, TRIM47, DRP2, MOK, POLR1B, UGT1A8, SLC46A3, BTAF1, TMPRSS11F, SCGB1A1, NUTM2G, MGAT5, GJB3, ALPK2, MTERF3, THRSP, ASAH2, ABCA4, CORO6, ALDH1A3, ERVFRD-1, POLR2J2, INSM1,
CEP128, BANP, MSMP, GPR146, GPRC6A, PRRT1B, GCNT7, BRDT, C8G, SOAT2, CLIP4, ALG10B, HPX, C1QL3, KLRF1, IRGM, ZDHHC2, MAST1, MBD2, IL17C, CHD5, CRHR1, HJURP, ZNF33B, PPHLN1,
LCN2, VAC14, STEAP1, SEC24D, SLC29A2, CDCA7L, POLE3, TSPAN2, TBC1D30, GTSE1, RABEP1, ADAMTS3, GNA14, MFNG, SCARF1, ZC3H3, GMPS, CPN1, USP27X, PAH, DBF4, DNAAF19, UQCR11, H2AC25, UBALD1,
ATRN, GNAS, RASSF4, SIKE1, TFCP2L1, DHCR7, ACAD9, MTMR9, SNW1, CYB5R2, FGF19, AKAP10, PPARA, TARS1, SULT1C4, SYNM, EIF5B, VIPR1, CLPX, LPIN1, MBLAC2, ZBTB24, POC1B-DUSP6, AXIN1, IER5,
LYSMD2, STX17, CALM3, MAP6D1, NSUN7, TOMM70, RER1, STAT2

Gene set: KLF5
Kruppel-like factor 5 (intestinal). This gene encodes a member of the Kruppel-like factor subfamily of zinc finger proteins. The encoded protein is a transcriptional activator that binds directly to a specific recognition motif in the promoters of target genes. This protein acts downstream of multiple different signaling pathways and is regulated by post-translational modification. It may participate in both promoting and suppressing cell proliferation. Expression of this gene may be changed in a variety of different cancers and in cardiovascular disease. Alternative splicing results in multiple transcript variants. [provided by RefSeq, Nov 2013] (NCBI Entrez Gene Database, 688)
